CRCGN017_MCF10A.WT.HP_24H:E09
Homo sapiens, Harmonizome dataset Carcinogenome Chemical Perturbation Carcinogenicity Signatures

rotenone 11.33 um perturbation at 24 h in MCF10A.WT.HP (Carcinogenome)

Set type: small molecule perturbation
Association: gene-small molecule perturbation associations by differential expression of gene following small molecule perturbation
Measurement: gene expression by L1000 assay

Increased expression (182):
WIF1, CXCL2, SLC2A6, H2BC12, TNIP1, WASF3, STXBP1, MYH9, CAB39, RELB, PTPN1, SERPINE1, SQOR, BCAT1, MICALL1, KCTD5, H2BC9, LRRC59, CEMIP2, CAP1, ACTN4, RGS2, PLEK2, TGFB1I1, LOC122526780,
FOSL1, CDCP1, VAT1, CAV2, CTSZ, CDPF1, DUSP14, SH2B3, PSMD2, IGF2BP2, COCH, H2BC4, RALB, SMAD3, CSF2, ZYX, DCTN1, LRP10, UBE3C, CXCL1, TUBB2A, WSB2, CCND1, IL1A, HBEGF,
TICAM1, NCK2, EHD4, HSP90AB1, MARK4, TBC1D1, DUSP4, RHBDF2, TRAF1, TP53BP2, CYB5R3, GNAI2, CXCL3, H2BC5, BAG3, PLAUR, TOR4A, CXCL8, ARSJ, ZBED2, PRRG1, FBXO11, DENND5B, ATXN2, LAMC2,
CDR2L, F3, ZNF23, WDR45B, SAV1, MVP, MYL9, H2AC19, XKR8, TXNL4B, GNL2, SAP30BP, NPC1, RNF11, EIF3CL, RTN4, PTBP2, ACLY, SNCA, TGFBR2, TNFRSF12A, HDLBP, DRAM1, ZNF552, IER3,
PLA2G15, STAT3, LASP1, SMARCA4, TMBIM1, ESYT1, CCN2, FHL2, KLF7, SEMA3A, RIPOR1, ANKRD40, ZNF426, GRB14, TCL1A, IL1B, SLC35F2, EGR1, BBS7, EPN2, POLD4, ELOVL1, STX1A, RNF19B, MAFG,
CHAC1, NUCB2, DRAP1, RBM6, PYCR1, DHCR24, EXOSC10, DSG2, WWC2, PTHLH, CYP7A1, KIF3B, MYBL2, LSR, ALDH1A3, JMJD6, RPAP1, SMTN, MCUR1, MAMLD1, NOL7, FGD6, ARPC3, DYNC1I2, ZNF165,
DYNLT3, PSMC5, FYN, NACC2, PMAIP1, MMP10, CLDN1, PPP3CC, MICAL1, SEC62, TJP1, CCDC59, TNFAIP3, TNIP2, ZDHHC14, TGFA, SLC75A1, NTAN1, SCRIB, GARS1, AGO2, FRYL, PIEZO1, TMEM87A, CTLA4,
CNN2, RASAL2, GRB10, VEGFC, AFF4, H1-2, ACTR3

Decreased expression (277):
UBE2C, CDK1, TOP2A, ITGAE, HMG20B, CDK4, CDC25B, S100A8, SGK1, ITFG1, PSRC1, RPIA, NUSAP1, DDIT4, CCNB1, PEX11B, TM9SF2, CREG1, HOXA5, DNAJA3, EPHB6, BAHCC1, BOLA1, PCNA, SPG21,
HADH, CIRBP, NLRP4, UNC50, ATRAID, FUZ, KIF11, UBE2A, CEBPD, RAD51C, TIPRL, AURKB, CLPX, USP19, EZH2, ZWINT, CLTB, GINS1, TMED10, ZBED5, MFF, PACSIN3, TOPBP1, CD58, POLR3K,
ASPM, NISCH, TCEAL1, RACGAP1, PPA2, SLC37A4, SPPL2A, GNPDA1, TOMM70, ANKRD49, TMEM121, QTRT1, MAD2L1, TNKS2, FBXO34, CKS1B, GMPR2, KIF15, HMMR, ATP1B1, TSC22D3, EAPP, THTPA, GAMT, HOXA10,
MRPS14, MLST8, TMEM126B, KRI1, SOBP, TLE6, BLCAP, NCAPD2, PGM1, METTL17, SLC35A1, CDKN1B, PRCP, RAB5IF, PRR15L, ANKRD10, CDKN2C, PCNP, KHDC4, CCNL2, COL3A1, SLC61A1, B4GAT1, NDUFS7, ZDHHC13,
LTB4R, CISD1, SESN1, PUS3, ING4, ZNF688, C2CD5, EDN2, PITX3, CLTA, TFB2M, MDH1, DUSP11, PAM16, CRNKL1, TSPAN6, TCF15, PNMA3, H2AX, DDX50, CDCA4, YKT6, PDCD1, DNASE1L3, OXA1L,
SUV39H1, ANKRA2, CENPA, SNX17, EVX1, NXT1, CKAP2, SHQ1, DNM1, MELK, NFIL3, HMGB2, SIVA1, AKR7A3, ZBTB5, BARD1, COL6A3, LCP2, ALG6, PDE1A, MAT2B, TOR3A, RMND5A, FAM53B, DYRK1B,
PALB2, OSGEP, RNASE4, PSMD6, CAPN3, PMVK, PSMG2, ZNF219, PIGF, NUP133, LRRC17, PRUNE1, ALKBH4, STARD7, PRR3, GRK1, STK11, MPC2, AP3M2, ADI1, OSGEPL1, RCC1L, USP39, TRMT5, PLEKHA4,
ELP5, LDAF1, ASF1B, CCNF, ARF5, TIMM8B, NTHL1, APEX1, WDR73, HSPA1A, ADH5, CARD8, DUX4, ANG, NDUFB6, CCNB2, TFAM, FIS1, LOC124900388, FMOD, GSPT2, CCNA2, DARS2, AKR7A2, DBF4,
GDF2, BCKDHA, GRAMD4, ARMCX5, PBK, PGAM2, COQ6, G3BP1, HMGN3, MTHFD2, KIF4A, ALDH3A1, COMMD10, THYN1, HSD17B14, EHMT2, ALDH3A2, PSMB9, NUDT6, GTPBP8, TMPO, FGL2, CPZ, TFAP4, TNNT3,
MAT2A, CRBN, SRSF8, MEPCE, KIFC1, HMX1, PCYOX1L, CXCR3, SUPT16H, TMEM254, CLN3, TXNDC9, IFT46, CCDC169-SOHLH2, PLK1, DPAGT1, DNAJC24, EXOC1, EIF1B, CCNB1IP1, SYP, EPHB3, SDHC, PRMT7, DCN,
TSFM, CDC45, PCBP3, TROAP, TRAT1, PTP4A3, PUM2, DUSP9, NREP, ARPIN-AP3S2, ARL2, METTL4, BCL11B, GOLGA7, ABCF3, NFKBIL1, THAP12, MRPL46, RRAGA, PLGRKT, MGP, MCRS1, FBXO5, NDUFS3, RBFOX1,
ARB2A, DLGAP5
